BB-49-OQ60_1uM
Homo sapiens, Harmonizome dataset NIBR DRUG-seq U2OS MoA Box Gene Expression Profiles

Dose=1uM, Doramapimod, Inhibitors of Signal Transduction Pathways;SAPK2 (p38beta) Inhibitors;p38 MAPK Inhibitors targeting MAPK14, MAPK11, MAPK13, MAPK12 (Novartis, 156422)

Link: https://pubchem.ncbi.nlm.nih.gov/compound/156422
Set type: drug perturbation
Association: gene-drug perturbation associations by differential expression of gene following drug perturbation
Measurement: gene expression by RNA-seq

Increased expression (8):
MYL6, MT1E, RPL30, OCIAD2, COTL1, RPS9, TAGLN, PXMP2

Decreased expression (4):
DDIT4, ELFN1, CLPTM1L, CRYAB
